ZMYM4
Homo sapiens, CM4AI KOLF21J CRISPRi Gene Perturbation Atlas, Harmonizome

Up-regulated genes (227):
CCL17, ZNF142, SELENOH, MGAM2, GP1BB, H3C3, GDF6, SF3A3, C17orf100, ATP6V0D1, FKBP1C, FAM186B, KLHL15, TRIM15, ETNPPL, KMO, LGALS14, UBE2O, ARHGEF33, ALX1, CSRNP1, PXMP2, SMIM35, C11orf87, FUT3,
GOLGA6L7, SLC43A1, WEE2, MACO1, ADRA2B, PHOX2A, ROPN1L, SLC14A1, CHODL, TMPRSS11E, CTDSPL2, THPO, PCDHGB1, FZD1, MPG, SERTM2, EBF3, MEIOB, SIGLECL1, TSSK4, AKNAD1, CFAP141, C1orf87, COPS3, TMEM86A,
ATP13A4, DCP2, CPA3, LFNG, GPR55, OR51I2, XCL1, ITGA10, GMNC, LRRC39, SMARCA1, DDC, GPATCH4, MSX1, PTTG1, NMRK2, SEL1L2, TG, SYCP2, PCDH20, PLPP4, GALR3, WNT4, B2M, CPHXL,
GRIN3A, TMPRSS11D, SOX3, H2BC3, FAM153A, C3orf85, TMEM71, CXCL16, COG1, PIP4P1, GPD1, SSTR1, NANOS3, MLC1, PRELP, RAMP1, H4C13, LECT2, ANKRD55, MORC1, MSRA, FAM217A, RASSF6, NBPF9, EEF1AKMT1,
FCGBP, OIT3, CDK20, BAP1, SULT6B1, ADAMTSL5, NLRP14, MCHR1, TMED7, IL11RA, FIBP, FNBP1, CXCL17, S1PR5, GOLGA8N, CTXN2, CCER2, UBE2L5, SNAI2, CHD5, MEOX1, CCDC154, LOC124903233, SIGLEC15, TAS1R1,
ANKRD2, NAT16, DBH, LMOD2, KCTD16, LGI1, KLK4, CACNG3, CR1, LARP4B, CPED1, PNMA6F, FOXN4, CA5A, CLCN1, PLCD4, RSPH4A, LGSN, ESR1, DCST1, RFPL3, CGREF1, LYL1, OC90, EZHIP,
CERKL, CLDN16, PADI6, FCRLB, TDO2, CELA3A, TNNI1, APOH, LURAP1L, PDE6A, PABPC1, CAMK2A, POU3F2, ZNF471, SBSPON, CXorf65, OSTN, RXFP4, GPRC5A, COTL1, CABYR, BCAR1, LY6H, APBB1IP, GLUD2,
CYP2A6, IL17B, RAG2, ANKRD34A, ZNF207, GDA, PDCD1, ST7, MUSTN1, ADD3, DNAJB13, ANKRD50, SDR9C7, TUBAL3, MC5R, CLEC17A, OVOL3, HNF1B, VTCN1, H2AZ1, ACTL8, EPB42, EPGN, DMBX1, STMND1,
SLCO1B3, PLA2G2F, ZNF285, GAL3ST2, FFAR4, POU4F1, LDHC, GGT6, IP6K3, ABCA8, GRPEL1, LYPD5, ICAM4, PIH1D1, CARD18, SPRR2F, GPR4, CCL25, PPA1, LY9, OSR2, DND1, HS3ST3B1, HES7, LTF,
ADRA2A, COQ2
